AD-11-RL84_10uM
Homo sapiens, Harmonizome dataset NIBR DRUG-seq U2OS MoA Box Gene Expression Profiles

Dose=10uM, 4-({2-[(4-bromophenyl)(methyl)amino]-1H-1,3-benzodiazol-5-yl}oxy)-N-methylpyridine-2-carboxamide, Raf kinase B Inhibitors;Raf kinase C Inhibitors targeting BRAF, RAF1 (Novartis, 10217017)

Link: https://pubchem.ncbi.nlm.nih.gov/compound/10217017
Set type: drug perturbation
Association: gene-drug perturbation associations by differential expression of gene following drug perturbation
Measurement: gene expression by RNA-seq

Increased expression (32):
- EIF4EBP1 (eukaryotic translation initiation factor 4E binding protein 1)
- MT2A (metallothionein 2A)
- PYCR1 (pyrroline-5-carboxylate reductase 1)
- TXNRD2 (thioredoxin reductase 2)
- KRT18 (keratin 18)
- CLIC1 (CLIC family member 1)
- MT1E (metallothionein 1E)
- ATF4 (activating transcription factor 4)
- C19orf33 (chromosome 19 open reading frame 33)
- TMA7 (translation machinery associated 7 homolog)
- SYTL3 (synaptotagmin like 3)
- MYDGF (myeloid derived growth factor)
- TGM2 (transglutaminase 2)
- ITGB5 (integrin subunit beta 5)
- MYEOV (myeloma overexpressed)
- S100A11 (S100 calcium binding protein A11)
- TSPO (translocator protein)
- SLC1A5 (solute carrier family 1 member 5)
- ETV4 (ETS variant transcription factor 4)
- MYL6 (myosin light chain 6)
- KISS1 (KiSS-1 metastasis suppressor)
- TPD52L2 (TPD52 like 2)
- HRNR (hornerin)
- SMPD3 (sphingomyelin phosphodiesterase 3)
- MAFF (MAF bZIP transcription factor F)
- SERP1 (stress associated endoplasmic reticulum protein 1)
- TSPAN4 (tetraspanin 4)
- SHMT2 (serine hydroxymethyltransferase 2)
- NUDC (nuclear distribution C, dynein complex regulator)
- SHC1 (SHC adaptor protein 1)
- TMEM258 (transmembrane protein 258)
- PHGDH (phosphoglycerate dehydrogenase)

Decreased expression (18):
CPA4, GLS2, WNT6, TPM1, KRT17, PDLIM1, KREMEN2, CRABP2, DHRS2, COL1A1, CD70, ARL4C, WNT11, S100A2, FSTL1, ANXA10, PDXK, RASGEF1A
